Set: 4EGI-1_A498
Species: Homo sapiens
Database: Harmonizome dataset Tahoe Therapeutics Tahoe 100M Perturbation Atlas
Description: 4EGI-1 perturbation in A498 cell line (Tahoe Therapeutics)
Set type: drug perturbation
Association: gene-drug perturbation associations by differential expression of gene following drug perturbation
Measurement: gene expression by RNA-seq

Increased expression (100):
- FRMD4A (FERM domain containing 4A)
- SERPINE1 (serpin family E member 1)
- VIM (vimentin)
- B2M (beta-2-microglobulin)
- PLOD2 (procollagen-lysine,2-oxoglutarate 5-dioxygenase 2)
- CD44 (CD44 molecule (IN blood group))
- NAV2 (neuron navigator 2)
- EEF2 (eukaryotic translation elongation factor 2)
- FTH1 (ferritin heavy chain 1)
- RABGEF1 (RAB guanine nucleotide exchange factor 1)
- RND3 (Rho family GTPase 3)
- MYH9 (myosin heavy chain 9)
- PALM2AKAP2 (PALM2 and AKAP2 fusion)
- FNDC3B (fibronectin type III domain containing 3B)
- VEGFA (vascular endothelial growth factor A)
- DOCK5 (dedicator of cytokinesis 5)
- HIVEP2 (HIVEP zinc finger 2)
- PABPC1 (poly(A) binding protein cytoplasmic 1)
- AKAP9 (A-kinase anchoring protein 9)
- ANXA5 (annexin A5)
- EXT1 (exostosin glycosyltransferase 1)
- MYADM (myeloid associated differentiation marker)
- EGFR (epidermal growth factor receptor)
- PDLIM5 (PDZ and LIM domain 5)
- HSP90AB1 (heat shock protein 90 alpha family class B member 1)
- SAMD4A (sterile alpha motif domain containing 4A)
- ABTB2 (ankyrin repeat and BTB domain containing 2)
- OPTN (optineurin)
- SPTBN1 (spectrin beta, non-erythrocytic 1)
- LDHA (lactate dehydrogenase A)
- GPC5 (glypican 5)
- TPM3 (tropomyosin 3)
- OSMR (oncostatin M receptor)
- VPS13B (vacuolar protein sorting 13 homolog B)
- SFTPA2 (surfactant protein A2)
- ATP13A3 (ATPase 13A3)
- ELL2 (elongation factor for RNA polymerase II 2)
- ICAM1 (intercellular adhesion molecule 1)
- SEPTIN9 (septin 9)
- MT2A (metallothionein 2A)
- EIF1 (eukaryotic translation initiation factor 1)
- MSN (moesin)
- CDCP1 (CUB domain containing protein 1)
- COG5 (component of oligomeric golgi complex 5)
- LHFPL2 (LHFPL tetraspan subfamily member 2)
- RPS2 (ribosomal protein S2)
- RB1CC1 (RB1 inducible coiled-coil 1)
- IMMP2L (inner mitochondrial membrane peptidase subunit 2)
- ARIH1 (ariadne RBR E3 ubiquitin protein ligase 1)
- NFATC2 (nuclear factor of activated T cells 2)
- SHB (SH2 domain containing adaptor protein B)
- MX1 (MX dynamin like GTPase 1)
- GPR176 (G protein-coupled receptor 176)
- GOLGB1 (golgin B1)
- MACF1 (microtubule actin crosslinking factor 1)
- APP (amyloid beta precursor protein)
- DSPP (dentin sialophosphoprotein)
- PPP1R15A (protein phosphatase 1 regulatory subunit 15A)
- TFPI (tissue factor pathway inhibitor)
- CSDE1 (cold shock domain containing E1)
- TAOK1 (TAO kinase 1)
- ADAR (adenosine deaminase RNA specific)
- MSR1 (macrophage scavenger receptor 1)
- SOD2 (superoxide dismutase 2)
- PLEC (plectin)
- LPP (LIM domain containing preferred translocation partner in lipoma)
- RPL3 (ribosomal protein L3)
- BBS9 (Bardet-Biedl syndrome 9)
- ARRDC3 (arrestin domain containing 3)
- SRGAP1 (SLIT-ROBO Rho GTPase activating protein 1)
- SLC22A3 (solute carrier family 22 member 3)
- TANC2 (tetratricopeptide repeat, ankyrin repeat and coiled-coil containing 2)
- NRIP1 (nuclear receptor interacting protein 1)
- GALNT2 (polypeptide N-acetylgalactosaminyltransferase 2)
- ITSN2 (intersectin 2)
- TMED2 (transmembrane p24 trafficking protein 2)
- ANKIB1 (ankyrin repeat and IBR domain containing 1)
- PHLDB2 (pleckstrin homology like domain family B member 2)
- UBC (ubiquitin C)
- RAI14 (retinoic acid induced 14)
- ESYT2 (extended synaptotagmin 2)
- ALCAM (activated leukocyte cell adhesion molecule)
- HSPA8 (heat shock protein family A (Hsp70) member 8)
- STAT3 (signal transducer and activator of transcription 3)
- AKT3 (AKT serine/threonine kinase 3)
- LIMS1 (LIM zinc finger domain containing 1)
- EHBP1 (EH domain binding protein 1)
- HERC4 (HECT and RLD domain containing E3 ubiquitin protein ligase 4)
- RPL7 (ribosomal protein L7)
- PLK2 (polo like kinase 2)
- ARFGEF1 (ARF guanine nucleotide exchange factor 1)
- RPL12 (ribosomal protein L12)
- WASL (WASP like actin nucleation promoting factor)
- JMJD1C (jumonji domain containing 1C)
- ZFAND3 (zinc finger AN1-type containing 3)
- NR3C1 (nuclear receptor subfamily 3 group C member 1)
- HIPK3 (homeodomain interacting protein kinase 3)
- LYST (lysosomal trafficking regulator)
- PCBP3 (poly(rC) binding protein 3)
- ITGA2 (integrin subunit alpha 2)

Decreased expression (100):
ASPH, HSPA5, CXCL8, IGFBP3, AKR1B1, HNRNPA2B1, RRBP1, SCD, NAMPT, GPC6, TXNRD1, TMSB10, GLIS3, CSF1, PBX1, GLS2, HSP90AA1, DIAPH3, NUCKS1, CP, TRIO, ZC3HAV1, KCNMA1, IARS1, FTL,
PTMA, HSPB1, NFIB, RBM39, OSBPL3, RAB1A, GNAS, ANLN, PTPRD, EPS8, RRM2, RHEB, HNRNPD, SDCBP, HMGB1, HSPD1, PDIA4, RHEX, COL8A1, MARCHF6, FKBP10, NDRG1, NUFIP2, FUS, CD70,
UGDH, TBL1XR1, NAP1L1, FRMD5, ABCA1, GCLM, TMEM263, PDE4D, SLC7A11, TPST1, TRA2A, PRKDC, DDIT4, DENND2B, CCL2, TCEA1, LUC7L3, EPB41L2, CKAP4, ARHGAP29, PFN1, GARS1, SMC4, DLG1, COPB2,
GDF15, LMAN1, CAVIN1, HNRNPK, G3BP1, ANKRD11, ARL6IP1, ATP5F1B, HKDC1, ANKRD10, SLC5A3, KIRREL1, ANXA4, ACTN4, PTGR1, CBX3, NOP58, HMGB2, MAP1B, TARS1, ACACA, AP2B1, LDHB, LAPTM4A, MORF4L2
